Gene list: 18β-Glycyrrhetinic acid_KATO III
Species: Homo sapiens
Database: Harmonizome dataset Tahoe Therapeutics Tahoe 100M Perturbation Atlas
Description: 18β-Glycyrrhetinic acid perturbation in KATO III cell line (Tahoe Therapeutics)
Set type: drug perturbation
Association: gene-drug perturbation associations by differential expression of gene following drug perturbation
Measurement: gene expression by RNA-seq

Increased expression (100):
HSP90AA1, B2M, FTL, LMO7, FGFR2, RPL23, CEACAM5, TMC5, EZR, CTNNB1, TMSB10, S100P, RPS3, RPS12, LCN2, EIF1, SPTBN1, RPS19, EMP1, DSPP, RPL12, CALM2, EPCAM, ASPH, ENO1,
ANXA2, LIMA1, PGK1, APLP2, RPL18, LOC102724023, HLA-A, RPL26, IFI27, RPS17, HSP90AB1, YWHAZ, ANXA1, MYOF, KLF6, CD55, AGR3, KRT19, AKAP13, EFNA5, RPS27, RPL37A, IFI6, TUBB4B, RPL9,
NCEH1, SFTPA2, SEPTIN9, CYP3A5, ARL6IP1, ALCAM, IFITM1, RPL31, TPT1, YWHAE, IFITM3, RPS6, CALM1, PCSK5, NPM1, TXNIP, MYO1E, TMEM45B, NEDD4L, TMSB4X, UBB, FTH1, MBNL1, PTPRK, RPL11,
ITGA2, LAMB3, FAT1, PPP1R15A, KRT18, RPL35, PRRC2C, MBNL2, SERINC1, MYO6, EXT1, TNFRSF21, ATP1B1, MYH9, COXFA4, SQSTM1, LDHA, UQCRB, NAMPT, SMAD3, RPL19, BAIAP2L1, NDRG1, CAVIN1, CLDN4

Decreased expression (100):
NPSR1, GMDS, TMEM123, PTMA, MAML2, CEACAM6, GAPDH, PABPC1, PDIA3, IARS1, HSP90B1, INSIG1, CD46, HSD17B12, RUNX1, CDK6, ACTG1, CCNL1, WARS1, HMGCS1, TRPS1, DEK, TNIK, SLC2A1, KRT7,
SLC6A14, SPINT2, PHLDA1, BIRC6, TNFRSF10B, S100A10, SRPK2, MTHFD1L, ANO1, PLEKHA5, TCF12, SETD5, RAB6A, S100A6, TAF15, ZNF609, POLA1, ARHGEF3, CAMKMT, PFN1, C6orf132, POTEF, TPM4, CCND1, WASF2,
ACACA, NFIA, TRPC4AP, ZKSCAN1, UGGT2, H1-0, GNAS, PCDHB16, ASNS, SMC4, SREBF2, MAP1LC3B, EPSTI1, NHSL1, TMPRSS4, ASH1L, FASN, PMEPA1, NUCKS1, AGR2, P4HA1, DLG1, FGD4, PRKCA, SLC7A11,
CAMK2N1, HSPA9, ARHGAP32, SETX, SLC35A3, MTHFD2, CUX1, TAS2R14, SRPK1, AGAP1, FOXK2, PTK2, EIF4G3, ARHGAP6, KCMF1, RAD51B, TAPBP, GRB10, CYRIB, ANKRD17, CA2, NCOR2, RBM39, SIPA1L3, KLHL29
